Gene list: MGS3 Human vastus lateralis insulin sensitive after high fat diet v before high fat diet PMID 15983191
Species: Homo sapiens
Database: Enrichr library SysMyo Muscle Gene Sets
Study: PMID:15983191
Set type: genes differentially expressed in disease samples or models against controls
Resource: http://sys-myo.rhcloud.com/

Up-regulated or higher (94):
- AC226496.1
- ADAM23 (ADAM metallopeptidase domain 23)
- ANGPTL4 (angiopoietin like 4)
- APOD (apolipoprotein D)
- ARAP2 (ArfGAP with RhoGAP domain, ankyrin repeat and PH domain 2)
- ATF6 (activating transcription factor 6)
- B3GAT1 (beta-1,3-glucuronyltransferase 1)
- B3GAT3 (beta-1,3-glucuronyltransferase 3)
- BICD1 (BICD cargo adaptor 1)
- BMP6 (bone morphogenetic protein 6)
- CA2 (carbonic anhydrase 2)
- CC2D1A (coiled-coil and C2 domain containing 1A)
- CEP135 (centrosomal protein 135)
- CERS1 (ceramide synthase 1)
- CTNNA1 (catenin alpha 1)
- CXCL9 (C-X-C motif chemokine ligand 9)
- DCDC2 (doublecortin domain containing 2)
- DCLRE1B (DNA cross-link repair 1B)
- DHX33 (DEAH-box helicase 33)
- DIMT1 (DIM1 rRNA methyltransferase and ribosome maturation factor)
- DSCR8 (Down syndrome critical region 8)
- DYNC1I2 (dynein cytoplasmic 1 intermediate chain 2)
- EGF (epidermal growth factor)
- EMSY (EMSY transcriptional repressor, BRCA2 interacting)
- ERAL1 (Era like 12S mitochondrial rRNA chaperone 1)
- FAM184B (family with sequence similarity 184 member B)
- FGF12 (fibroblast growth factor 12)
- FNBP1L (formin binding protein 1 like)
- FUT9 (fucosyltransferase 9)
- GDF1 (growth differentiation factor 1)
- GK2 (glycerol kinase 2)
- GPBP1 (GC-rich promoter binding protein 1)
- GRAMD4 (GRAM domain containing 4)
- GRM5 (glutamate metabotropic receptor 5)
- H2AC11 (H2A clustered histone 11)
- H2AC13 (H2A clustered histone 13)
- H2AC15 (H2A clustered histone 15)
- H2AC16 (H2A clustered histone 16)
- H2AC17 (H2A clustered histone 17)
- HERC6 (HECT and RLD domain containing E3 ubiquitin protein ligase family member 6)
- HS6ST2 (heparan sulfate 6-O-sulfotransferase 2)
- IFI16 (interferon gamma inducible protein 16)
- IFI30 (IFI30 lysosomal thiol reductase)
- IGFBP1 (insulin like growth factor binding protein 1)
- IL13RA1 (interleukin 13 receptor subunit alpha 1)
- KCNA3 (potassium voltage-gated channel subfamily A member 3)
- KCNJ15 (potassium inwardly rectifying channel subfamily J member 15)
- KLF10 (KLF transcription factor 10)
- LHX5 (LIM homeobox 5)
- LPGAT1 (lysophosphatidylglycerol acyltransferase 1)
- MAGED4 (MAGE family member D4)
- MAGED4B (MAGE family member D4B)
- MEF2D (myocyte enhancer factor 2D)
- MTCP1 (mature T cell proliferation 1)
- MTHFSD (methenyltetrahydrofolate synthetase domain containing)
- NAMPT (nicotinamide phosphoribosyltransferase)
- OSCP1PFKFB3
- PANK3 (pantothenate kinase 3)
- PARP11 (poly(ADP-ribose) polymerase family member 11)
- PCOLCE2 (procollagen C-endopeptidase enhancer 2)
- PDK4 (pyruvate dehydrogenase kinase 4)
- PPFIBP2 (PPFIB scaffold protein 2)
- PPP1R3B (protein phosphatase 1 regulatory subunit 3B)
- PTGDS (prostaglandin D2 synthase)
- PZP (PZP alpha-2-macroglobulin like)
- QPCTL (glutaminyl-peptide cyclotransferase like)
- RAB19 (RAB19, member RAS oncogene family)
- RABIF (RAB interacting factor)
- RECQL (RecQ like helicase)
- RECQL5 (RecQ like helicase 5)
- RHOA (ras homolog family member A)
- RHOB (ras homolog family member B)
- RND1 (Rho family GTPase 1)
- SBNO1 (strawberry notch homolog 1)
- SLC12A7 (solute carrier family 12 member 7)
- SLC16A10 (solute carrier family 16 member 10)
- SLC25A34 (solute carrier family 25 member 34)
- SPPL2A (signal peptide peptidase like 2A)
- SRSF5 (serine and arginine rich splicing factor 5)
- TACO1 (translational activator of cytochrome c oxidase I)
- TAF9B (TATA-box binding protein associated factor 9b)
- TBC1D31 (TBC1 domain family member 31)
- TFRC (transferrin receptor)
- TMEM187 (transmembrane protein 187)
- TMLHE (trimethyllysine hydroxylase, epsilon)
- TPMT (thiopurine S-methyltransferase)
- TTLL12 (tubulin tyrosine ligase like 12)
- TUSC3 (tumor suppressor candidate 3)
- UGT2B10 (UDP glucuronosyltransferase family 2 member B10)
- VDAC2 (voltage dependent anion channel 2)
- VTA1 (vesicle trafficking 1)
- WTAP (WT1 associated protein)
- ZFPL1 (zinc finger protein like 1)
- ZNF624 (zinc finger protein 624)
